Set: Tirabrutinib (hydrochloride)_C32
Species: Homo sapiens
Database: Harmonizome dataset Tahoe Therapeutics Tahoe 100M Perturbation Atlas
Description: Tirabrutinib (hydrochloride) perturbation in C32 cell line (Tahoe Therapeutics)
Set type: drug perturbation
Association: gene-drug perturbation associations by differential expression of gene following drug perturbation
Measurement: gene expression by RNA-seq

Increased expression (100):
- VGF (VGF nerve growth factor inducible)
- ASPH (aspartate beta-hydroxylase)
- HSP90AB1 (heat shock protein 90 alpha family class B member 1)
- MDGA2 (MAM domain containing glycosylphosphatidylinositol anchor 2)
- CALU (calumenin)
- IFRD1 (interferon related developmental regulator 1)
- NAMPT (nicotinamide phosphoribosyltransferase)
- GAPDH (glyceraldehyde-3-phosphate dehydrogenase)
- NDRG1 (N-myc downstream regulated 1)
- GBE1 (1,4-alpha-glucan branching enzyme 1)
- PITPNC1 (phosphatidylinositol transfer protein cytoplasmic 1)
- NEDD4L (NEDD4 like E3 ubiquitin protein ligase)
- BHLHE40 (basic helix-loop-helix family member e40)
- POLR2A (RNA polymerase II subunit A)
- HSP90AA1 (heat shock protein 90 alpha family class A member 1)
- SFTPA2 (surfactant protein A2)
- EEF2 (eukaryotic translation elongation factor 2)
- ADM (adrenomedullin)
- MKLN1 (muskelin 1)
- PKM (pyruvate kinase M1/2)
- ANXA2 (annexin A2)
- ZNF292 (zinc finger protein 292)
- PABPC1 (poly(A) binding protein cytoplasmic 1)
- YWHAG (tyrosine 3-monooxygenase/tryptophan 5-monooxygenase activation protein gamma)
- FNDC3B (fibronectin type III domain containing 3B)
- LOC112694756 (uncharaterized LOC112694756)
- CD74 (CD74 molecule)
- AKAP12 (A-kinase anchoring protein 12)
- APLP2 (amyloid beta precursor like protein 2)
- HNRNPU (heterogeneous nuclear ribonucleoprotein U)
- FOS (Fos proto-oncogene, AP-1 transcription factor subunit)
- SEPTIN9 (septin 9)
- APP (amyloid beta precursor protein)
- ARL6IP1 (ARL6 interacting reticulophagy regulator 1)
- RYBP (RING1 and YY1 binding protein)
- HNRNPA2B1 (heterogeneous nuclear ribonucleoprotein A2/B1)
- CENPF (centromere protein F)
- DDIT4 (DNA damage inducible transcript 4)
- ZSWIM6 (zinc finger SWIM-type containing 6)
- RHEB (Ras homolog, mTORC1 binding)
- RLF (RLF zinc finger)
- BACE2 (beta-secretase 2)
- ZMIZ1 (zinc finger MIZ-type containing 1)
- ERO1A (endoplasmic reticulum oxidoreductase 1 alpha)
- LDHA (lactate dehydrogenase A)
- BRD2 (bromodomain containing 2)
- ICAM1 (intercellular adhesion molecule 1)
- NUP58 (nucleoporin 58)
- MYH9 (myosin heavy chain 9)
- PACSIN2 (protein kinase C and casein kinase substrate in neurons 2)
- CD109 (CD109 molecule)
- HILPDA (hypoxia inducible lipid droplet associated)
- SPTBN1 (spectrin beta, non-erythrocytic 1)
- KMT2E (lysine methyltransferase 2E (inactive))
- PPP1R15A (protein phosphatase 1 regulatory subunit 15A)
- JUN (Jun proto-oncogene, AP-1 transcription factor subunit)
- ARIH1 (ariadne RBR E3 ubiquitin protein ligase 1)
- YBX1 (Y-box binding protein 1)
- FTH1 (ferritin heavy chain 1)
- SLC2A3 (solute carrier family 2 member 3)
- ATP1A4 (ATPase Na+/K+ transporting subunit alpha 4)
- LRRC23 (leucine rich repeat containing 23)
- VIM (vimentin)
- KIRREL1 (kirre like nephrin family adhesion molecule 1)
- INSIG1 (insulin induced gene 1)
- HIVEP3 (HIVEP zinc finger 3)
- MIDEAS (mitotic deacetylase associated SANT domain protein)
- FOSB (FosB proto-oncogene, AP-1 transcription factor subunit)
- NAV1 (neuron navigator 1)
- SMAD3 (SMAD family member 3)
- MRTFA (myocardin related transcription factor A)
- B2M (beta-2-microglobulin)
- RAB7A (RAB7A, member RAS oncogene family)
- VEGFA (vascular endothelial growth factor A)
- CABIN1 (calcineurin binding protein 1)
- CTNNB1 (catenin beta 1)
- SND1 (staphylococcal nuclease and tudor domain containing 1)
- EMP1 (epithelial membrane protein 1)
- UBC (ubiquitin C)
- PHF21A (PHD finger protein 21A)
- ABTB2 (ankyrin repeat and BTB domain containing 2)
- DCT (dopachrome tautomerase)
- PCDH7 (protocadherin 7)
- PLOD2 (procollagen-lysine,2-oxoglutarate 5-dioxygenase 2)
- NUCKS1 (nuclear casein kinase and cyclin dependent kinase substrate 1)
- CDC73 (cell division cycle 73)
- FLNA (filamin A)
- RNASE12 (ribonuclease A family member 12 (inactive))
- RBPJ (recombination signal binding protein for immunoglobulin kappa J region)
- AHNAK (AHNAK nucleoprotein)
- COPA (coat protein complex I subunit alpha)
- CCNL1 (cyclin L1)
- EIF4A2 (eukaryotic translation initiation factor 4A2)
- EXT1 (exostosin glycosyltransferase 1)
- CTNNA1 (catenin alpha 1)
- EIF1 (eukaryotic translation initiation factor 1)
- MYO1E (myosin IE)
- SSBP3 (single stranded DNA binding protein 3)
- MTPN (myotrophin)
- NPM1 (nucleophosmin 1)

Decreased expression (100):
DCBLD2 IMMP2L PTPN12 FN1 COL19A1 HSP90B1 ZBTB20 PLCB1 CPEB2 GDF15 MARK3 AHR PRKD1 TMTC2 IL1RAPL1 SERPINE2 PLA2G4A ANKRD28 BRWD1 HMCN1 ITPR2 OGA AHCYL2 SMURF1 RASSF8
MRPS6 FBXL7 MMP16 NF1 C10orf90 ZC3H7A EHBP1 AKAP6 RNF19A ANK2 PYGB PDE4B FRMD5 NCOA1 PAN3 CHSY1 PTTG1IP FMN1 MAML2 CDK19 PHLDA1 MITF STRIP2 ANK3 GHR
TMEM123 CDH19 FAM3C NSMCE2 ARHGAP21 TNFRSF19 GPAT3 JAZF1 OXR1 ESYT2 SEMA3A NAV3 DOCK4 ZFYVE16 BAIAP2L1 ITGB8 ARHGAP5 PTCHD4 ITFG1 MBNL2 SERINC5 SWAP70 ZKSCAN1 PI15 AOPEP
WWTR1 PTAR1 HIF1A ATP11B SDC2 TAS2R14 NRIP1 ADAM19 RC3H1 SKIC3 TENT5A FBXL2 TRPS1 COPG2 LNPK GULP1 DPYD ZCCHC7 PHLDB2 PDE10A ZMYND8 SSH1 ATXN10 ABHD17C MAP4K3
